Protirelin
Homo sapiens, Enrichr library LINCS L1000 Chem Pert Consensus Sigs

Set type: genes differentially expressed after treatment with a drug or compound
Resource: https://maayanlab.cloud/sigcom-lincs/#/Download

Up-regulated or higher (242):
ABCC5 ACTN1 ACTN4 ADO AEBP1 AFP AIM2 AK4 AKR1B1 ALDH3B2 AMIGO2 AMPD3 ANXA3 AOPEP AP2M1 ASPM ASPN ATAD2 ATP10A ATP13A3 AURKB AUTS2 BANF1 BGN BHLHE41
BMP2 BST2 BUB1 C1S CADM1 CALR CASD1 CASP3 CCL4 CCN2 CCNB2 CCT5 CD151 CD164 CD9 CDH3 CENPF CHEK1 CITED2 COL10A1 COL16A1 COL4A3 COL4A5 COL5A1 COMP
COQ2 CREB1 CRISP3 CRISPLD2 CSGALNACT1 CTSS CTSZ CUX1 CXCL9 CYBB DAPK1 DEGS1 DHCR24 DHFR DLGAP5 DNAJA3 DPYSL3 DSE EFR3A EIF2AK3 EIF5A ENAH EPHA3 EPS8L2 EREG
ESRP2 FADS2 FAP FBP1 FCN1 FHOD3 FLNA FNDC3B FOXC1 FUS FZD5 G3BP1 GALNT7 GAS1 GBP1 GCH1 GLG1 GLS GPI GPX3 GSDME HACD1 HNRNPA0 IFI16 IFRD2
IGSF3 IKBKE IL6 INAVA INHBA IPO9 ISG20L2 ITGAV ITGB1BP1 ITGB2 JADE2 KCNK12 KCNK3 KIF14 KIF20A KLHDC3 KLK2 KRT7 LAMB3 LBH LIMCH1 LMNB1 LOX LOXL1 LRRC15
LTBP3 LUM LY6E LYPD1 MAST2 MGAT4B MICAL2 MICU2 MLXIP MN1 MPRIP MRPS12 MSL1 MXRA5 MYBL2 MYH10 NCKIPSD NDNF NIP7 NKX3-1 NR1D2 NUDT9 NUSAP1 NVL OBSL1
OIP5 OSBPL10 P3H2 PBX3 PCNA PCYOX1 PDIA3 PDIA6 PDLIM7 PDXK PER3 PFKL PFKP PILRB PKM PLXNB2 PMEPA1 PNMA2 PRKDC PRR7 PSCA PSPH PTBP1 PTGES PURA
PXDN QPCT RAB2A RGS13 RHOBTB3 RNF167 S100A12 S100A7 SAMD4A SCEL SEC63 SEMA3C SFRP1 SFRP4 SIRT3 SLC12A8 SLC25A32 SLC35E1 SLC7A5 SLPI SMC1A SMC5 SMC6 SMCO4 SOBP
SON SPARC SPDL1 SPOCK1 SRC SRD5A1 STEAP3 STUB1 SULF1 SVIL TAF15 TAGLN TGFA TGFB1 THBS2 TIA1 TM7SF2 TMED9 TMEM135 TMEM45A TNC TNFSF10 TNS3 TOX TRIB2
TRIM16 TRIM44 TRIO TSEN2 TTC13 TTC3 TXNDC9 UBE2G2 UBE2V2 UBP1 VCAN VLDLR WASF1 WT1 YME1L1 ZBED5 ZCCHC14

Down-regulated or lower (246):
HOXB2, OLFM4, DOCK10, NDUFA1, RAPGEF5, CCDC28A, NUP85, COX4I1, CSTA, MEOX2, ADAM28, CLMN, ATF3, ENPEP, SCGB2A1, ECI2, ACSL5, CD36, DHDDS, CFH, SERPINF1, ASXL2, CUTA, CEACAM7, DEFA6,
DDAH2, S1PR1, CASP7, KCNJ8, ARL4A, HLA-DOB, MAOA, ALDH1A1, TXN, DEFB1, ATP5PD, ARL3, PSMD4, KLF4, CA12, PLA2G2A, CLEC3B, UQCRH, GNAS, ITM2C, AHNAK, MMP12, ANPEP, COBL, EMX2,
KIAA0040, ENPP2, ANG, WFDC2, BCL11A, PDLIM4, GRIA2, TNFRSF21, SERPINB6, CES1, TXNIP, TGFBR2, CYP4B1, TBX2, EIF1AY, DYNLRB1, FKBP5, MAOB, AREG, PCK1, PLPP3, SCGB1D2, ATG3, SCD5, MAN1A1,
TJP2, SRGN, ANGPT2, SYT1, MAP2K6, STN1, POLR1D, UFD1, HEY1, REG1B, WIF1, ABCB1, GPM6B, PGAP3, COX7B, RARRES1, PLSCR4, GPA33, ABHD10, FAR2, STK17A, DNMBP, ADGRL4, MT1E, ZG16,
CARMIL1, CPA3, PNP, TSPAN5, RAB40B, ANO1, ERGIC3, DDX3Y, PFDN5, UCHL1, OPHN1, BCL2L1, CLDND1, TRIM8, FCGBP, NDUFB1, DRC9, F2RL1, LGALS3, ADIRF, FKBP11, MID1, E2F2, UXT, PLA1A,
ADH1C, IFT25, CDH5, REG3A, MAP7, REG1A, TFPI, DEFA5, CHRNA3, APBB2, PGF, RUBCNL, RPS6KA2, TMEM176B, MAGEB2, GLUL, LPAR1, OLA1, STC1, RAB8B, ISG20, TFF1, AKR1C3, FAM117A, SLC25A5,
GALC, ASMTL, MUC2, APOC2, SAT1, EDN3, SPINK4, DKK1, GSTO1, SLC12A2, CLDN5, IFT27, CLCA4, PIR, PRKCQ, CSF2RB, SF3B5, LGALS4, BLNK, RGCC, EGFL6, GMFG, RNASE1, BAMBI, FKBP1B,
DNASE1L3, ARHGEF2, PENK, KCNJ2, TFF3, FUCA1, SLC26A3, IQCK, CHPT1, CA2, CCL21, ZNF586, CHN2, RGS1, MAGEA3, TSPAN7, FEZ2, MYL6B, TPPP3, PERP, NEK3, CNOT4, PTGDS, NDUFB8, TPSB2,
APOLD1, DMBT1, COXFA4, SELE, ACAT2, AQP1, LSM5, SMURF2, CRIP1, HSPA2, MME, TENT5C, GSS, HSD11B2, GJA1, LYVE1, MECOM, CXCL14, SCML1, COL9A3, IFI27, CYBRD1, ACAA2, TBXA2R, GRB7,
ENTPD1, SPINK1, MSX1, ARHGAP29, AGTR1, FOXF1, TUBB2A, CLU, MPC1, TUBB2B, CA4, ZFP36L2, ASRGL1, ABCG2, TMEM176A, RPS4Y1, DAXX, CLCA1, ELOB, CHN1, PCCA
